Organism: Homo sapiens
Source: Enrichr library LINCS L1000 Chem Pert
Set type: genes differentially expressed after treatment with a drug or compound
Resource: https://clue.io/

Up-regulated or higher (22):
APOOL ARHGAP25 ATP2B1 ATP8A1 BCL6 BRCA2 EHD2 EPS15 HNRNPH2 IGF1R INF2 ING1 INPP5B KRT31 KRT5 LAMA4 NT5DC2 RAD50 TAF1A TBX10 TRIM13 ZNF451

Down-regulated or lower (42):
- ADAR (adenosine deaminase RNA specific)
- ANKRA2 (ankyrin repeat family A member 2)
- ANKRD12 (ankyrin repeat domain 12)
- ATP9A (ATPase phospholipid transporting 9A)
- BNC2 (basonuclin zinc finger protein 2)
- C1RL (complement C1r subcomponent like)
- CCL5 (C-C motif chemokine ligand 5)
- CD44 (CD44 molecule (IN blood group))
- CDK9 (cyclin dependent kinase 9)
- CHD3 (chromodomain helicase DNA binding protein 3)
- CHEK1 (checkpoint kinase 1)
- CLDN7 (claudin 7)
- COL6A1 (collagen type VI alpha 1 chain)
- CSTF1 (cleavage stimulation factor subunit 1)
- CYP4A11 (cytochrome P450 family 4 subfamily A member 11)
- DTX2 (deltex E3 ubiquitin ligase 2)
- EGFR (epidermal growth factor receptor)
- EHD1 (EH domain containing 1)
- EHMT1 (euchromatic histone lysine methyltransferase 1)
- EP300 (EP300 lysine acetyltransferase)
- FDFT1 (farnesyl-diphosphate farnesyltransferase 1)
- FGA (fibrinogen alpha chain)
- FKBP4 (FKBP prolyl isomerase 4)
- GDPD5 (glycerophosphodiester phosphodiesterase domain containing 5)
- GNPDA1 (glucosamine-6-phosphate deaminase 1)
- ICA1 (islet cell autoantigen 1)
- ITCH (itchy E3 ubiquitin protein ligase)
- KRIT1 (KRIT1 ankyrin repeat containing)
- LAMB4 (laminin subunit beta 4)
- LCOR (ligand dependent nuclear receptor corepressor)
- MELK (maternal embryonic leucine zipper kinase)
- MLEC (malectin)
- PGRMC1 (progesterone receptor membrane component 1)
- PRKACA (protein kinase cAMP-activated catalytic subunit alpha)
- RAC2 (Rac family small GTPase 2)
- TES (testin LIM domain protein)
- TIPARP (TCDD inducible poly(ADP-ribose) polymerase)
- TSPAN3 (tetraspanin 3)
- UFM1 (ubiquitin fold modifier 1)
- XBP1 (X-box binding protein 1)
- ZSCAN18 (zinc finger and SCAN domain containing 18)
- ZSCAN2 (zinc finger and SCAN domain containing 2)

Gene set: CPC005 A549 6H-megestrol acetate-10.0
